Organism: Homo sapiens
Source: Enrichr library LINCS L1000 Chem Pert
Set type: genes differentially expressed after treatment with a drug or compound
Resource: https://clue.io/

Up-regulated or higher (43):
- ABI2 (abl interactor 2)
- ABL1 (ABL proto-oncogene 1, non-receptor tyrosine kinase)
- ADH5 (alcohol dehydrogenase 5 (class III), chi polypeptide)
- AK2 (adenylate kinase 2)
- ARHGAP28 (Rho GTPase activating protein 28)
- BATF (basic leucine zipper ATF-like transcription factor)
- C2orf68 (chromosome 2 open reading frame 68)
- CA12 (carbonic anhydrase 12)
- CACYBP (calcyclin binding protein)
- CARD10 (caspase recruitment domain family member 10)
- CBFA2T2 (CBFA2/RUNX1 partner transcriptional co-repressor 2)
- CCND1 (cyclin D1)
- CD33 (CD33 molecule)
- CHN2 (chimerin 2)
- CHRDL1 (chordin like 1)
- CLCN7 (Cl-/H+ antiporter 7)
- CLN3 (CLN3 lysosomal/endosomal transmembrane protein, battenin)
- CLPX (caseinolytic mitochondrial matrix peptidase chaperone subunit X)
- COL1A1 (collagen type I alpha 1 chain)
- CRADD (CARD and death domain containing adaptor protein)
- CRB1 (crumbs cell polarity complex component 1)
- CTSE (cathepsin E)
- DHX38 (DEAH-box helicase 38)
- DLGAP1 (DLG associated protein 1)
- DLGAP4 (DLG associated protein 4)
- DSG2 (desmoglein 2)
- DSP (desmoplakin)
- DUSP22 (dual specificity phosphatase 22)
- EDA (ectodysplasin A)
- ELK4 (ETS transcription factor ELK4)
- EP300 (EP300 lysine acetyltransferase)
- EP400 (E1A binding protein p400)
- GMNN (geminin DNA replication inhibitor)
- GPR12 (G protein-coupled receptor 12)
- INTS3 (integrator complex subunit 3)
- ITGAE (integrin subunit alpha E)
- KANSL1L (KAT8 regulatory NSL complex subunit 1 like)
- LPCAT4 (lysophosphatidylcholine acyltransferase 4)
- NAXD (NAD(P)HX dehydratase)
- NOLC1 (nucleolar and coiled-body phosphoprotein 1)
- NOTCH1 (notch receptor 1)
- SMC1A (structural maintenance of chromosomes 1A)
- SNCA (synuclein alpha)

Down-regulated or lower (8):
- CCND2 (cyclin D2)
- ERG (ETS transcription factor ERG)
- GAS7 (growth arrest specific 7)
- HTR3A (5-hydroxytryptamine receptor 3A)
- OXCT1 (3-oxoacid CoA-transferase 1)
- PDE4DIP (phosphodiesterase 4D interacting protein)
- SINHCAF (SIN3-HDAC complex associated factor)
- URI1 (URI1 prefoldin like chaperone)

Set: CPC001 PC3 24H-n-benzylnaltrindole hydrochloride-10.0
